Organism: Mus musculus (genes given as human orthologs)
Source: ChEA3 benchmark signatures
Content: genes that go up after a single transcription factor is knocked out, knocked down or overexpressed (GEO study)

Genes (163):
DGKA, UCP3, MIDEAS, PDK4, FTHL17, KIF22, ARHGAP10, RAB32, TNFRSF11B, PRC1, VGLL4, SFTPA1, FILIP1, CUEDC1, ITGA11, TFAP2E, LY6K, DDX52, SPRR1A, PRELID2, CD82, SRSF5, NCAPD2, SLC2A1, KLF2,
PADI4, ABO, PXMP4, CREB3L4, NPEPPS, CENPA, KCNE2, NEK2, JMJD7, HS3ST3B1, APOC1, KIF20A, RCOR3, SPRR2D, AGER, CDKN3, CDCA3, MYL1, BMAL1, BIRC5, PLAC8, MMP14, KRTAP12-1, ASB14, KRT6A,
PHLDA2, CHD2, DPM3, CDK5RAP2, CDHR1, CLMP, ECT2, BUB1B, RUSC1, ATXN7L3, HS3ST1, H2AC15, ATP5MK, CMIP, SPRR2F, RPL22L1, TPX2, ARHGAP22, SFTPC, H4C9, H1-10, TLX2, MICALL2, HMMR, DUSP7,
SLC35D2, SLC46A2, CCNB2, RTP4, GAS5, CKS2, NEB, AOX1, FABP7, MKI67, CITED2, KIF2C, NDUFA11, GAL3ST4, ADAT2, BABAM2, CKAP2L, METTL27, SPTSSB, CALCB, CCNB1, HAL, AVIL, SLC6A4, RBFOX1,
KIF23, CENPF, MT2A, EIF3E, PPP1R10, NEUROD4, LYG1, LARS2, RPS26, ISG15, SYN1, PFDN1, HSCB, OAS2, OASL, CATSPERZ, MBOAT1, HSPB6, MMP9, GABRR1, PIMREG, RNA28S5, CDC20, KRTAP3-2, RPL30,
PLK1, SAPCD2, CKAP2, URAHP, HUNK, UPK3BL1, CDK5R2, SIM1, SPRR1B, IMPA2, DNASE1L3, CCNA2, MCHR1, H1-4, CENPE, CLDN18, MALAT1, AURKA, GRIN2D, PSRC1, HYAL1, HOXA7, IVL, CHRNA9, SPHK1,
SNHG3, TMEM35A, CAPG, MLC1, GFUS, TACC3, COX17, KNSTRN, PRUNE1, FLG, SYT8, THEM5, SPON2

Experiment: NANOG OE MOUSE GSE48370 CREEDSID GENE 2980 UP
